Spinal Cord Injury C0037929 rat GSE16710 sample 427
Rattus norvegicus, Enrichr library Disease Perturbations from GEO

Study: GSE16710
Set type: genes differentially expressed in disease samples or models against controls
Resource: http://www.ncbi.nlm.nih.gov/geo/

Up-regulated or higher (274):
Gpr37l1, Rab14, Mgst1, Tuba1c, Arhgap32, Ap2s1, Ppp1r14a, Pcsk1n, Trmt1, Slc16a6, Thap7, Clstn1, Rnf10, Mgat4b, Nup210, Igfbp6, Tmem176b, Pitpnm1, Snrnp70, Akap8l, Zfp462, Elavl4, Sympk, Abhd4, LOC363306,
Bcas1, Syp, Arid1a, Cacng2, Dctn6, Ost4, Ino80b, Dazap1, Peli1, Nop53, Slc45a1, Vma22, Rer1, Fbxl15, Atp5pb, Gnai2, Tmem60, Atp5mc1, Eef2, Tmem14a, H2aj, Cpd, Eif5a, Pltp, Dlgap1,
Gnl1, Pfdn6, Ypel3, Psmd8, Mtmr9, Cope, Plekhb1, Caly, Prkaca, Usp5, mt-Nd2, Ptms, Tsc22d3, Casr, Mtch1, Tmem259, Tnnc2, Igsf1, Nucleolin, Actb, Ighmbp2, Dusp14, Nrp1, Phgdh, Ttll7,
Gfap, C8h11orf65, Slc18a3, Tpp1, Sorl1, Akap17a, Ncor2, Camk2n1, Grik5, Atp6v1g1, Tmem160, Bckdha, Acads, Ifi27, Lgals9, Tmco1, Abi2, Babam1, Ckb, Eif4g1, Nsfl1c, Myh14, Limd2, Prkaa2, Atp5f1d,
Clptm1, Ctsd, C4a, Eno1, Agt, Upf3a, C18h18orf32, Adarb1, Scrib, Atp6v1b2, Tppp3, Ube2m, Chd4, Csnk2b, Gstp1, Adissp, Uqcrc1, Hmgn1, Gpx4, Mt3, Ly6h, Zfp771, Ephb6, Dusp3, Mbp,
Cdk11bl1, Cdc34, C12h12orf76, Ninj1, Stard10, Gabarapl1, Sptbn4, Serpine2, Pin1, Tubb3, Cd24, Myo5a, Gnb2, Csrp1, Tsn, Faf2, Rex1bd, Prrc2a, Ppp5c, Ndel1, Eef1a2, Bbln, Bdh2, Emc2, Ap1s1,
Mpc1, Mt1a, Bsg, Fbxo2, Laptm5, Hepacam, Map4k2, Vcam1, Ube2s, Hmcn2, Gapdh, Apoe, Sobp, RT1-CE15, Mag, Grin3b, Chchd10, Sptbn1, Map2, Cebpb, Desi2, Hmgn2, Pter, Med25, Cox4i1,
Cox6a1, Podxl2, Calm1, Fus, Clcn3, Gpi, Ntrk1, Gtf2h4, Aplp1, Adcy9, Pick1, Rps27, Abhd17a, H1f10, Dmpk, Amd1, Esrra, Klhdc3, Cdh13, Atrn, Tle5, Hint2, Qdpr, Tceal6, Ccdc124,
Fos, Phyhd1, Nicol1, Elavl1, Cog8, Zeb1, Pgls, Cib1, Ncln, Adgrb2, Tmem276, Arf5, Fbrsl1, Fkbp8, Chchd2, Tmem205, Kif1c, Asmtl, Sval1, Psap, Aldoc, Adra1d, Rrp15, Mt2, Aldoa,
Vcp, Hint1, Egr1, Ogfr, Csnk1g2, Sla, Sult1b1, S100b, Oplah, Qki, Erp29, Fau, Stx12, Snhg11, Rplp0, Hip1r, Psmc5, Grina, Fitm2, Selenom, Gadd45b, C10h5orf15, Kcna1, Hspa13, Fbxo7,
Cdk5, Dhrsx, Basp1, Kcnk4, Rabac1, Itih3, Slc25a4, Akap19, Ier2, Srebf2, Nos3, Eif4ebp2, Ywhah, Vars1, Dapk3, Prkg2, Adh1c, Anxa6, Btg1, Tspyl4, Sumo3, Gdap1l1, Whr1, Gadd45g

Down-regulated or lower (326):
Acat2, Acsl3, Acsl4, Acsl6, Acta1, Adamts1, Aggf1, Akr1d1, Amn1, Amy1, Amy2a3, Ankrd34b, Aplf, Arg1, Arhgef9, Asnsd1, Atf3, Bbx, Bccip, Bcl10, Bend5, Bex1, Bhlhe22, Bicd2, Brd8,
Brf2, Btbd1, Calcb, Cav2, Cbr3, Ccar1, Ccdc107, Ccdc30, Ccdc93, Cd48, Cd55, Cdkn3, Cebpz, Cep120, Cep170, Cep290, Cep72, Cep83, Cep95, Cep97, Cfh, Cgref1, Chchd6, Chgb, Chmp2b,
Chordc1, Cldn4, Clip4, Cln8, Cmtm6, Cnih4, Cnot2, Cnot4, Cnpy4, Col1a2, Cpox, Crbn, Crispld2, Crppa, Crtac1, Crygn, Cryz, Cul4a, Cyfip1, Dbt, Dcaf13, Dcn, Dcun1d5, Ddx5, Ddx52,
Ddx56, Dhx9, Dkk3, Dnajc24, Dock11, Dsel, Dstn, Dyrk3, Ebf2, Edc3, Eef1akmt2, Efemp1, Eif1a, Eif2a, Eif4e3, Errfi1, Evi5, Fancb, Far1, Fastkd3, Fbxo11, Fbxo22, Fkbp11, Fmr1, Fndc3a,
Fuca2, Fxyd5, Galnt13, Gch1, Gclm, Gcnt2, Ggnbp2, Gin1, Gjb2, Gkap1, Gle1, Glmn, Gorab, Gpr19, Gpr61, Gpx2, Gsn, Gsta4, Gtf2a2, Gtf2f2, HBA1, Hbb-b1, Herc4, Hexim1, Hook3,
Hs3st2, Hsd17b8, Hspa4, Hspb6, Iars1, Idnk, Ift43, Il33, Inip, Kcnk2, Kcnn2, Kdm4c, Kdm5c, Kif5c, Klhl7, Ktn1, Lamp5, Lap3, Larp4b, Lcp1, Llph, Lmo2, Lnx1, Eef1a1l2, Msh6,
Dhx29, LOC100362543, C17h6orf62-ps1, Denr, Lrrc4c, Lta4h, Luc7l3, Lum, Macroh2a1, Magoh, Mboat2, Mccc2, Meis2, Memo1, Mex3d, Mfap5, Mlf1, Mospd2, Mppe1, Mpz, Mrpl49, Msantd4, Msh3, Mtmr7, Mx2,
Mzt2, Naa15, Nbn, Ncam2, Neb, Ngfr, Ngly1, Nip7, Nkrf, Nmd3, Nmral1, Noa1, Nop58, Nop9, Nptx1, Nptxr, Nsmce3, Nucb2, Nudt19, Nup153, Ofd1, Olfm3, Opn3, Osbpl3, Oscp1,
Pa2g4, Parp4, Parp8, Pde12, Pdgfra, Pdrg1, Pgm2, Phip, Phospho2, Pigx, Pinx1, Pno1, Poglut3, Polr1f, Ppargc1a, Ppp1r1c, Ppp2r5c, Ppp4r2, Prkcb, Psmb2, Psmc6, Psmd12, Psph, Ptges, Ptpro,
Ptprr, Pvr, Pwp1, Pxmp4, Rab11fip3, Rab21, Rab3d, Rapgef4, Rbfox3, Rbm45, Rcn1, Reck, Reg3b, C13h1orf21, Brd10, Dhrs7, Rbis, Elp4, Rhoq, Ric8a, Rmdn2, Rnpc3, Romo1, Rora, Rpa3,
Rpap2, Rpe, Rpl23a, Rps25, RT1-T24-4, Rwdd3, Rxylt1, Scd, Scn3b, Scn9a, Sdhaf2, Sec24b, Sec62, Senp7, Serinc1, Serpinb6a, Sh3bgr, Sh3yl1, Shisa3, Shisal2b, Slc17a5, Slc35f4, Slfn3, Slirp, Slit2,
Slu7, Smarca5, Snapc1, Sncg, Snx2, Spata33, Srp54a, Ssbp1, St3gal6, Stard4, Supv3l1, Taf1d, Tasor2, Tbx15, Tceal1, Tceal9, Tdp2, Tent2, Tfdp1, Thoc1, Tlcd1, Tle1, Tm4sf1, Tma16, Tmem117,
Tmem17, Tnn, Tpbg, Tpmt, Trmt10b, Tspan31, Tubb6, Twf1, Uba3, Uchl3, Utp18, Vangl1, Vim, Vip, Vnn1, Wasl, Wbp11, Wbp4, Wls, Wsb1, Yme1l1, Zcchc17, Zcrb1, Zfp347, Znhit3,
Zswim4
